Organism: Mus musculus
Source: Enrichr library SysMyo Muscle Gene Sets
Set type: genes differentially expressed in disease samples or models against controls
Resource: http://sys-myo.rhcloud.com/

Up-regulated or higher (216):
Ndufa8, Pln, Usp28, BC037032, Prrg1, Hspg2, Ndufa9, Kcng2, Dele1, Vwa3a, Gm26879, Pdhb, Proscos, Uqcrq, Mitf, Gm36793, Ppp1r2-ps9, Gm28777, Wdr64, Efcab8, Gm6419, Kif6, Hrc, Ldb3, Csf1,
Ssc4d, Ndufa5, Grip2, Sorbs2, Cox7a1, Drc8, Nes, Myoz2, Mov10l1, Fblim1, Tnnt2, Ndufa10, Gm13821, Myl2, Cacnb2, Hspb7, Timm10, Acot13, Tmem74b, Cdiptos, Crip2, Asb11, Coro6, Ptprjos1, Rcan2,
Trpc3, Cacna1c, Ndufs1, Mylk3, Lbh, Trmt5, Csrp3, Cox6a2, Dnhd1, Foxh1, Pygb, Ssu2, Map2k3os, Tmem190, Evx1, Akap6, 4930453O03Rik, Grb14, C430002N11Rik, Nkx2-5, Col20a1, Ckmt2, Ankrd1, Alpk2, Plxnb3,
Gm15743, Lama5, Zeb1os1, Ndufb7, Ndufa3, RP23-281H4.12, Zfpm2, Fhl2, Polr2a, Clasp1, Tnni3, Abcc9, Lrtm1, Osgep, Carns1, Dlat, Idh2, Popdc2, Tet3, Cmya5, Or2ag2b, Vmn1r58, Krtap4-16, Coq6, Ttll1,
Casq2, Mfn1, P2rx5, Mrpl51, Ift81, Neu3, Fhod3, Nedd1, Ssc5d, 4933427J07Rik, AU015836, Jam2, Iqsec2, Myom2, Fkbp6, Ndufs6, Clip4, Kcnq1, Ndufs7, Cdh13, Fzd10, Slc25a11, Trabd2b, Smim33, Pcp4l1,
Srl, Obscn, Tlr8, 4933413J09Rik, Ehd4, Nppa, P2rx3, Slc4a3, Lrrc2, Vldlr, 2310040G07Rik, Mb, Mybpc3, Gpsm1, Tmem144, Vegfb, Nobox, Hspb2, Magea7-ps, Trim54, 4930470B04Rik, Dok7, Cyb5r2, Sgca, Serpinb9b,
Abhd18, Ivns1abp, Ppif, Asph, Krtap3-1, Myl3, Spata3, Yipf7, Lrrc3b, Slc25a34, Ablim1, Perm1, Fshr, Cox8b, Rrad, Irx4, Ahdc1, Gm9885, Troap, Eef2kmt, Frmd5, Ndufv1, Actn2, Sprr3, Or51e1,
Tmem143, Atp2a2, Doc2g, Myh7b, Ndufv3, Prune2, Nppb, Fndc5, Brs3, Scn5a, Itgb1bp2, Adprhl1, Kcnip2, Atp5mf, Gm9946, Gata4, Shld1, Pla2g10, Myl12a, Hadha, Filip1, Etfdh, 1700065I16Rik, Efnb3, Mrpl55,
Tas1r2, Zfp691, Wfdc5, Rilpl1, Hadhb, Tbx5, Gm9905, Nnt, Mtus2, Heatr5b, Tnnc1, Cavin4, Cacng7, Neurl2, Gm15239, Ccng1

Gene list: MGS1339 Murine male age10to12w heart v 17 non muscle tissues GSE9954
Study: GSE9954
